CHSY1
Homo sapiens, Harmonizome dataset LINCS L1000 CMAP CRISPR Knockout Consensus Signatures

chondroitin sulfate synthase 1. This gene encodes a member of the chondroitin N-acetylgalactosaminyltransferase family. These enzymes possess dual glucuronyltransferase and galactosaminyltransferase activity and play critical roles in the biosynthesis of chondroitin sulfate, a glycosaminoglycan involved in many biological processes including cell proliferation and morphogenesis. Decreased expression of this gene may play a role in colorectal cancer, and mutations in this gene are a cause of temtamy preaxial brachydactyly syndrome. [provided by RefSeq, Dec 2011] (NCBI Entrez Gene Database, 22856)

Link: https://ncbi.nlm.nih.gov/gene/22856
Set type: gene perturbation
Association: gene-gene associations by differential expression of gene A following perturbation of gene B
Measurement: gene expression by L1000 assay

Increased expression (250):
IFI27, ISG15, MX1, AQP3, BST2, KRT14, HSPA1A, IFIT1, SLPI, S100P, IFI44L, HSPB1, SPINK1, CDKN1A, SSBP2, GCH1, IFI44, MKNK2, MT1H, IFI6, IFIT3, SERPINB5, CRABP2, STXBP2, CHAC1,
MT1X, OAS1, KRT5, MT1F, TNIP1, CYP4B1, RIGI, ANXA1, GPM6B, ISG20, AMDHD2, KLF6, SCNN1A, SPRR3, HSPB8, CLTB, MT1G, SPRR1A, MT1HL1, KRT17, S100A2, IRF7, CA2, SPRED2, MT2A,
SAMD9, RBMS1, KRT16, ATF3, KLK10, ADAM10, FABP4, HMOX1, KDM5A, SPRR2B, OAS3, G0S2, CXCL8, LY6D, QPRT, HERC6, SPRR1B, ADGRG2, ABHD4, LAMA2, ID3, SP110, TACSTD2, ASS1, SERPINA5,
XIC, LAMB3, MX2, RAB11FIP1, RAP1B, SFN, EDN3, TFPI, CAV2, TRIM22, ABLIM1, OASL, OAS2, GULP1, CRIP1, PCSK5, MCL1, CXADR, LGALS3BP, PSCA, RHCG, ECM1, MVP, CRCT1, MSX1,
TRIM29, KRT7, UPP1, PI3, KRT6B, SST, CTTN, FADS3, DDIT3, S100A11, FBLN5, RNF167, TMEM45A, SERPINB1, S100A7, HS2ST1, SULT1A1, MUC5AC, PPL, DLST, TUBB2B, RGCC, CSRP3, BCAS1, HOMER1,
IFIH1, RRAGC, LAMP3, HECA, RND1, MMP7, GNAI1, CD55, VPS37B, FABP5, TAP1, INAVA, EIF2S3, EGFL6, HERC5, EEF1A2, ATP6V0B, EIF5, KRT6A, PMAIP1, TUBA4A, CDIPT, PHF11, NFKBIA, IGF1R,
IL1R1, ACAA1, DKK1, IL1R2, EGR1, ELF1, ATF4, SLC6A14, ZMAT3, SERPINB2, TPBG, CRK, LMCD1, RPS6KA2, LAMP1, BID, LRRFIP1, SULT1C2, TENT5A, PAPSS2, BAX, ROBO1, FGFR1, GAB2, PSMB8,
CCN2, TWIST1, PGAP6, CFB, AOPEP, USP18, RSAD2, IL6ST, KRT8, H2AC6, MME, FZD6, GALNT6, TCN1, EZR, EPS8L1, AKAP12, DEFB1, CARHSP1, OAZ1, ANXA2P2, SCGB2A1, TMBIM1, ADGRL2, VTN,
CNTN1, PRR13, GAREM1, IFITM1, HBP1, SH3GLB1, TIMP2, CXCR4, SERPINB4, BRD4, POLDIP2, KLF2, ITIH5, GOLM1, KLF7, FGG, PARP12, PLSCR1, IRF9, CXCL14, PLLP, DNAJB2, CSTA, MGLL, LAMC2,
LY6E, ERP29, BCAT1, WARS1, XAF1, GNG5, RIPK2, ADIRF, MICB, EIF5A, CX3CL1, TM4SF1, HBEGF, CIAPIN1, LTB, CNOT2, PRSS21, IVL, ZNF281, MT1E, LYPD3, SLC35E3, P4HA2, KLHL24, MAP1LC3B

Decreased expression (250):
RPS4Y1, TMEM158, LGR5, TNC, ZBTB18, FIS1, MAP7, PLK1, KDM5D, COPS7A, SAMSN1, MYB, PTPRD, CHKB, RNASE1, ABCC4, ENO2, FAM30A, NUSAP1, BASP1, APMAP, UGT2B17, MB, ARHGAP22, EIF1AY,
NOX1, CLCA1, VCAM1, AKT3, GSAP, IGSF6, RGS1, TIMM22, MAD2L1, CHI3L1, SOX11, GADD45A, DPM3, IPO5, IL7, IDO1, TMEM14B, PRC1, ZNF274, TARDBP, KIF20A, C1QTNF3, SH3BGRL, PDLIM3, HMGB3,
DLEU1, NUDT11, TTC3, EFHC2, PSRC1, DEFA5, HACD1, H2AX, MCM6, CHST2, PLA2G7, PCP4, MPC2, PPP3CB, SPON1, NANOG, FAM234B, TSPAN7, RAB27A, CDC42EP3, IGFBP1, CHN2, NEK2, DEPTOR, AKR7A2,
RPS6KA5, TRIM37, ATP8A1, KIF1B, REG3A, CASQ2, PSMD10, AMACR, ITGB2, LRIG1, SPOCK1, IDH2, MAGED1, PRDX4, PRKAR2B, MS4A4A, FGFR3, PDE4DIP, CCNA2, S100A8, NPY, TOP2A, DDX3Y, SLC15A2, GZMK,
ZNF124, NAV3, TGM2, RTN2, DIPK1A, HPGDS, FUCA1, NIPSNAP2, EREG, DEFA6, SLC3A1, RBFOX2, KCNN3, CPSF4, TFF3, ADO, RBX1, P4HA1, GCLC, BIRC5, TOX3, XYLT1, GPM6A, FAM3C, CCR2,
SUMO3, GSTA4, TEX30, RPA1, GFAP, RNASE6, LST1, TASOR, NDUFA5, SLC37A4, DLGAP5, EPHB2, DCT, ELN, HMMR, TSPAN4, PFKM, HDAC2, OLFM4, ASRGL1, NNMT, HMGN4, KIF4A, USP32P2, MRPL12,
ADGRA3, CXCL9, SLAMF7, AP5M1, ABCB6, PDLIM5, ACTC1, CD300A, NCAPD3, LBR, APOBEC3G, AVL9, CETN2, CIT, XCL1, CX3CR1, ARHGEF9, AMPD1, LMNB2, CKAP2, SPEN, TIMM8B, CUX2, SATB2, KCNMB1,
VDAC3, SEPHS1, RAB40B, VAV3, MYL1, PTK2B, COMP, REG1B, AKR1B1, PRKCA, ADORA2B, KLHDC3, YKT6, SMYD3, LUC7L3, AXL, PLD3, ASPN, MS4A6A, ECI2, TBC1D12, HTRA1, SERPINF1, NME1, COPS4,
SCRG1, KCNS3, LRRC15, HMGB2, BUB1B, LRP8, ZWINT, IFNAR1, DPY19L2P2, LEFTY1, GZMB, SPINK2, CST7, SSX2IP, METAP1, CASD1, CRLF1, FCGR2B, SLC26A3, TIPRL, ACO1, CD33, PFN2, MLLT3, THOC7,
RUFY3, RPS5, PPA2, CROCCP2, SOX9, ATP5MF, ADAM9, CMAHP, CTSK, RRAGA, MCTP1, ADAMDEC1, HMGCR, MIR124-1HG, ZNF518A, SMTN, PLPPR1, ZSCAN18, GNG10, CPVL, EFNB2, CCNB2, SLC14A1, MYH3, PCLAF
